# oxaliplatin

Organism: Homo sapiens
Source: Harmonizome dataset LINCS L1000 CMAP Chemical Perturbation Consensus Signatures
Set type: small molecule perturbation
Association: gene-small molecule associations by differential expression of gene following small molecule perturbation
Measurement: gene expression by L1000 assay

A platinum coordination entity that has formula C6H14N2.C2O4.Pt. (Chemical Entities of Biological Interest Ontology, CHEBI_31941)

Increased expression (335):
HCLS1, ALX3, VPS13B, MIR600HG, GVINP1, INTS8, UBE2J1, RHOA, ZNF253, RBM12B, RNF19A, CDYL, CNR2, MYO7A, CISH, ADRA1D, CACNG5, CST8, PTDSS1, CEACAM1, ZNF197, C3orf36, PCDHA2, SAA3P, COLGALT1,
GOT2, IL10RA, CYTL1, IKZF4, CCNE2, RO60, PTH2R, LSM14B, IGLL1, SPTA1, TBXA2R, HAO2, BST2, HSD17B2, PRR14, DYRK3, SLC19A4P, TRMT44, MAPK13, GUCY1A2, GLI3, PSG9, PLCL1, XPNPEP2, ZNF224,
MAGEA8, CARD8, SNCG, TYMS, IRF4, PLEKHM1, DIO3, MTERF3, MEP1B, SLC13A3, NFATC4, SLC37A4, LCP1, CETN1, RAB3IL1, GALNT7, N4BP3, PDX1, DDX17, GRHL2, MUC6, DLD, PLD1, GMEB2, FAM50B,
CYP2U1, CYP17A1, KLF7, ITFG1, GIPR, KLKB1, CEACAM21, HES2, GRAP, VPREB3, INSRR, CSNK1D, TSHZ2, ECHS1, CRYGD, CCN3, NQO1, LMAN1L, PROZ, STK3, PBX2P1, GATAD2A, MCM4, VAV1, SPIDR,
YWHAZ, CARS2, LSM14A, MEGF9, IL4, STK11, PGM3, SLC15A2, HLA-DRB1, WAS, AMBRA1, ZDHHC6, ZNF589, MAN1A2, CPOX, PAPOLA, KCNN4, SLC28A1, TREH, RAD21L1, H1-6, MYO16, LUZP4, HNRNPA0, PSG1,
PRKDC, LY75, MSR1, CCDC57, GGA1, RAB40AL, FBLN2, NR2F6, CEP43, KIF11, CD53, HAMP, CYP21A2, SDHAP1, ZNF702P, SRCAP, ECE2, SNCA, FH, CEP295, GPATCH8, TREM2, GCM1, EFEMP1, CTBP1,
TNFSF14, ARID4B, FCGR2B, ZNF506, KDM8, STS, SLC9A7, CCN5, VPS35, IKZF1, NCKAP1L, NPHS2, LGSN, CHMP7, OR7A5, HPX, RPS20, SLC5A6, MAEA, KCNQ3, TRIM10, ETHE1, DENND6B, SYT1, RALB,
DLST, PRKAG2, SLCO2B1, CD72, PDS5A, MCCC2, RNF24, INHA, OR1A1, POU2AF1, TOR4A, NIPAL2, LYL1, LXN, XIAP, TNFRSF17, FGB, CDKN1B, LOC730101, SEMA6D, PRY, FSTL4, INHBC, MT1H, ALDOB,
MPP3, MT1E, BTG2, ST3GAL5, FCRL2, ANK1, ITGA9, ZNF154, NHLRC2, HOXB7, RPL17, TSPAN14, BORCS6, PNMT, RHOF, CYP4A11, IQSEC1, TAS2R7, CYBRD1, IKZF2, GABRR2, C1orf56, FANCA, CD84, ZNF652,
TRPS1, KEL, SDC3, SLC25A12, GUSB, FBXL14, APPL1, ZCCHC4, F11, BTK, IGSF9B, E2F8, RAG2, EPN3, ZNF835, GYPA, LINC02249, DCLRE1B, COLEC11, TYW2, FAM124B, PSMA5, TBX4, ADGRE2, MT1F,
ZNF706, CRLF2, FUT7, G6PC1, RPL38, HNRNPA3P1, MCTP2, NSD3, MATN2, PSD4, RPL37, SZRD1, MAN2B2, CDCA4, METTL18, PCNA, RASGRP3, MT1X, OSGIN2, C1QB, MTERF4, LAPTM5, EHF, PIGT, CNGB1,
GPLD1, NAB2, RBM41, ZSCAN9, EXTL3, SLC30A1, ACAA1, DARS2, PKLR, SSPN, MADCAM1, FTCD, ANGPTL2, GINS1, NEUROD2, KIAA0319, LAMP1, PRDM2, CSGALNACT1, GRWD1, HES1, LHFPL2, SPOCK1, USP48, EPM2A,
SLC7A8, SIRT7, ARHGAP25, YIF1B, IL4R, RAG1, LGALS9, ERCC4, PGAP3, UBA52, GRM6, GRIA3, EXT1, MARCHF3, GLRX5, EGFR, R3HDM1, HS3ST1, GNAO1, HNRNPUL1, NVL, SPHK2, HMHB1, PRKACG, AK5,
H2BC13, RAD50, CDC42SE1, CYP2A13, ADAM17, PGM5, CFB, DCTPP1, RBM17, IFNAR1

Decreased expression (288):
NFKBIB, GSTZ1, NNT, LIN7A, PKP1, GRK4, KRT84, DZIP3, PDLIM5, DERA, DPPA4, CEP57, PRRG1, CHRNB3, CEP68, COX6A2, CCNB1IP1, PCYT1B, RBM4, PLSCR1, DNAJC4, PLLP, BFAR, IL32, ZC2HC1C,
SRR, AMZ2, MTMR2, HKDC1, HNMT, FKRP, RABGAP1, GK3, ANKRD2, TEX10, ZNF3, SKIL, NLRP1, RNF130, PLPPR1, HSD17B11, CCDC198, BICD2, FGFR3, TPPP3, ITGA7, RAB21, TCAF1, RPA4, USP16,
PLOD2, TMEM47, STAG2, SPTAN1, CRYBG2, EML4, BTF3P11, TACC2, H2AZ2, DNAH17, FOXN3, MPPED2, HCCS, ANXA5, RCAN3, ALDH2, KLRC3, LSM5, LST1, SGK1, VAMP2, TMEM134, CSF2RA, QKI, RAB32,
FCER1A, MYF6, TEKT2, CSRP3, WDFY3, MAP2K4, CCDC90B, BIRC2, SESN1, MYH7, PPP2R3B, COMMD9, TBP, KRT76, MYH2, PLBD1, HDAC6, POLDIP2, PFDN2, TRPC1, ENO3, USP11, RPS4Y1, SYNGR3, ETV1,
SMCO4, PTPN21, RBMS1, TCP11L1, DIPK1A, NOD2, PRKN, LGALS2, STXBP6, MAP7D1, MCUR1, ANKS1B, AUTS2, MATN3, KLRG1, UTP14A, ZNF106, FHL1, NDUFAF1, PGCKA1, IVD, AKAP1, GAL3ST1, PDHA1, PQBP1,
DIAPH2, CAMK1, CAMTA1, RNF32, PSMB1, NSA2, PLAAT3, MAP3K1, ARSL, SEC11A, CASK, CD2, KRCC1, PITX2, UBXN1, CHST3, MRPL11, GLI2, UTF1, TBX2, PACSIN3, LMO7, MYG1, CASP4, DOP1A,
CD3D, CAAP1, RBPJ, NKX2-2, PLAA, EFNA1, SEMA4D, NANOG, SLC16A7, MOCS2, ID4, LRRC49, HCN2, SLC35D2, KLF4, PGD, COQ8A, SEPTIN10, BCL11B, ZNF263, RPUSD2, URGCP, DOK2, ST8SIA5, CAMKMT,
RDH5, AOPEP, JAM3, TARBP1, EVPL, CACNG4, GPR6, NEK9, LINC03124, ECI1, DMTF1, FCN1, C11orf24, PTPRG, NMT2, FCGRT, LGR5, CPVL, BACE1, MID1, MTNR1A, MYOZ2, FAIM, ASGR1, CLNS1A,
NGDN, ZNF281, PAAF1, KLHL41, YAP1, OLIG2, VEGFB, NANS, IL6ST, USP13, NDFIP1, MYLK, POU5F1B, TTC23, VDAC1, DSG1, TMEM258, SERPINH1, SLC25A6, PYGM, CDC14B, EGR2, CYCS, CGREF1, MIS18A,
RMND1, P2RY1, THAP10, OPTN, TMEFF1, RFX1, RADX, ACTA1, MAPKAPK5, GLRB, CENPT, WASHC3, SPTBN2, TPM3, NUDT1, SH2D1A, AARSD1, HUS1, ADGRL2, CXADR, CCNL2, F3, PLPP1, NRAP, BNIP1,
DLL3, MOG, ARHGAP22, RAP1B, TMEM38B, KLF6, FZD1, TNNC1, EGR4, PRUNE1, CTNNBIP1, KRT14, DMD, ARHGAP28, DHRS2, STK17A, CCT2, AXIN1, NOP10, CST3, C1GALT1, ABCA2, ACADL, DRC8, PLA2G7,
DOCK6, RPS14P3, CX3CL1, IL1RN, SMPD2, OASL, GARS1, ZNF711, CTNNBL1, SEC61A2, FGF14, EIF3F, SCLY
